Gene set: H2B1Ub Pause Release Needed GSE69738 1
Species: Homo sapiens
Database: Enrichr library RNAseq Automatic GEO Signatures Human
Study: GSE69738
Set type: genes differentially expressed between conditions of a GEO RNA-seq study

Up-regulated or higher (250):
RP11-512M8.5, TRANK1, HMMR, RP11-302B13.5, SRGAP2C, PRTFDC1, VAV3, RGPD6, BMF, NBPF4, CEP63, ABCB10, PROCA1, DYNLT2B, FAM117B, C1QTNF6, CD36, AMTN, FAM120C, NRP1, GDA, GALNTL6, MBOAT2, CADM1, ARL5B,
KAT2B, DZIP3, FBXO43, CLGN, KIAA0825, CHMP3, TRIP11, VPS13C, FOXL1, TRIM36, GLCE, NUF2, PCYOX1L, TMEM106B, RP11-466H18.1, PADI3, S1PR3, KNL1, INSL4, CPLANE1, EPHA7, TWSG1, AGA, ATP1B1, BEND6,
CENPF, TRPC1, ZC3H6, DCP2, TTC3, RAP2A, MIS18BP1, TMEM87B, RP11-371E8.4, DHTKD1, MARCKS, KATNAL2, MTF2, CTB-52I2.4, CEP44, SOAT1, BMPR2, CARNMT1, HECW1, KCNN2, SPINK4, H1-0, FBXL17, HNF4G, F2RL3,
HIPK3, SESN3, NXPE3, SIAE, BLM, RNASEK-C17orf49, FGFR2, BRCA2, DDX60, UACA, MAP2K6, MECOM, LRRCC1, SCARA5, RHOBTB1, NREP, ARL13B, MIMS2, SLC44A1, GAB1, RNF20, MARCKSL1, NUCKS1, ANK3, ZDHHC13,
PCSK1, SMC2, DEPDC1, NEURL1B, PTGR2, ALCAM, LIMS1, ELK4, CTC-432M15.3, RASD2, AHNAK2, ARHGEF39, ANGPT1, H4C15, TP53INP2, KITLG, KLHL42, PLEKHH2, RIMS1, NFIB, LTBP2, APOLD1, TCAF1P1, CARF, KRABD5,
INAVA, RASSF2, CDK19, ABHD3, LGALS4, ADAMTS6, CEP162, TMEM64, CEP55, SGO2, EDEM3, PI4K2B, DISP1, LEPR, ARHGAP21, SLC16A14, AC023283.1, KCTD18, RTKN2, MBNL3, ARHGAP18, LMBRD2, BTN3A3, LMTK2, CCDC14,
SYTL5, APPBP2, NAALAD2, TCAF1, SGPP1, TBC1D9, KYAT3, F2RL1, GLP2R, RHOU, CTSS, SLC26A2, NNT, C5, PEG10, STBD1, MEGF9, SMIM14, C17orf58, RNF150, OLFML2A, CTBS, E2F7, RNF146, CCNG2,
DAB2, B4GALT6, PBK, KRCC1, CPEB2, IFIT1, CD46, MKI67, POLR2J2, CCP110, BRCA1, SAMHD1, CASP8AP2, IGIP, STOX2, ESCO2, KIF11, EPHA5, ACBD5, APOL6, VPS35L, APAF1, COL1A2, PGM2L1, ZMYND8,
PRKACB, TMBIM4, ASPM, E2F8, VWA5A, DPY19L3, GPR180, TP53, CXXC4, EHHADH, AC010091.1, RNF217, ANKRD31, TRIQK, SESN1, CCSAP, ZNF532, RB1, PGAP1, KIF26B, CYP2U1, SMARCA1, WIPF1, ARPIN, APLF,
SPOCK3, TP53INP1, ANLN, FAT4, CBX5, TLL1, TTLL7, CCN5, ATP11C, GABRQ, PALM2AKAP2, MACF1, BTBD8, ZC2HC1A, GOLGA6L4, CPED1, RP11-213G2.1, MEIS1, SRGAP2B, HIP1, THNSL1, CYBRD1, POLQ, PIEZO2, DDX60L

Down-regulated or lower (250):
POLR1H, MRPL58, SF3A2, GALNT2, RPL14, ZNF134, RPL18A, CASP9, NUTF2, INPPL1, TBXT, UQCRFS1P1, GPRC5A, EIF6, BCL2L1, EIF3G, NPM3, AL513523.1, PRSS23, ASNS, MTA1, NELFE, S100P, RPS3, EIF4A1,
GLUL, ASS1, PFDN2, FBL, RPS21, CARS1, NHP2, TKT, DDX49, AKAP8L, ELP5, RPS5, S100A14, RPL13P12, PKM, EXOSC2, AUP1, ALS2CL, UBA52, TMEM255B, RPL37A, PSMB6, AC010970.2, CGA, RPSA,
RASA4B, ARFIP2, PHLDA1, RPS19, S100A16, BCAR3, AL513523.2, MCAT, KRT17, APRT, RFC2, KIAA1191, MRPL14, MARS1, FSTL4, DDIT4, PVR, RPL7A, COX4I1, MRPS23, RP11-12A20.6, FTL, CSRP1, CD55, CCT7,
PGK1, NOC2L, XPO6, MRPL21, RPL38, RPL27A, FTH1, RHOF, EIF5A, AP000580.1, ALG3, CCL20, METTL2A, PTGES, S100A11, SDC4, TIMM44, RPL12, EZR, RPS18, SLC3A2, RPL8, NME1, MRPL11, MYC,
RPRD1B, EMC8, L1CAM, AHCY, KARS1, RPL35, PES1, MRPL2, EPHA2, ZNF787, SACK1A, RPL13A, PSMD13, MALSU1, SEMA3B, TRAF4, RPLP1, ERRFI1, MRTO4, NLRP1, CORO7, KRT18, AURKAP1, SNU13, MRPS18A,
TRAP1, NME2, MANEAL, EIF3F, ZNF777, EFNA1, NNMT, WASHC1, TBL1X, BZW1P2, KCNG1, ENO1, RP11-73M18.2, SNRPC, POM121, RPL18, AL135787.1, FAHD2B, EEF2, CDKN2A, RPLP0, KRT8, LRRC75A, RHOB, PODXL2,
RPS7, EIF3D, NDRG1, RPS10, RPL37, FLAD1, YBX1, TRIM29, RPS2P5, ODC1, RBM4, RPS12, LAMB3, SNRPD2, PHB1, MRPL28, ALAS1, NOP16, GPI, RPS29, SAXO4, CXCR5, PPAN, IL11, PITPNC1,
NOP56, RPS2, NSMF, RPL32, TRMT61A, PCSK9, EEF1G, EEF1A1, PSMF1, AKR1B1, MAPK4, NCLN, UBE2J2, PSMB3, NTMT1, NKAPP1, PHC2, MYO1G, MFSD12, SNRPB, RPL11, SPIRE2, ELL2, RAB20, GRPEL1,
DMBT1, RPS14, ADARB1, LGALS3, RP11-343C2.11, GPS2, RP11-176H8.1, RPL10A, ZGPAT, RPL3, PDRG1, PPIF, SGK1, RACK1, SENP3-EIF4A1, EIF4A3, PELP1, RPL24, TM4SF1, PMPCA, SLC2A3, CHML, S100A6, GEMIN7, GAPDH,
WDR74, COTL1, AGAP1, RUVBL2, DUSP5, RP11-371A22.1, NSUN5, PTGES2, PSMB7, DKK1, AC004076.7, CNBP, PDCD11, COX7A2L, TIMM50, ST3GAL4, ATP5MC1, DHX33, TRIB3, TUFM, SMOX, POM121C, RNF25, EPGN, SND1
